Gene set: RPS6KA5
Organism: Homo sapiens
Source: Harmonizome dataset CM4AI KOLF21J CRISPRi Gene Perturbation Atlas
Set type: gene perturbation
Association: gene-gene perturbation associations by differential expression of gene A following perturbation of gene B
Measurement: gene expression by RNA-seq
ribosomal protein S6 kinase, 90kDa, polypeptide 5.  (NCBI Entrez Gene Database, 9252)

Increased expression (256):
RELN, SCGN, OR9H1, IGFL3, ZNF165, NTN5, APOBEC3G, IFNK, C1QL3, OR13A1, HTR4, MESP1, MYOT, SDR16C5, PRR23A, CPZ, TNS1-AS1, PPP2R5B, NIM1K, C17orf114, PDK4, HSD17B13, HBZ, CD34, LORICRIN,
DNASE1L2, PDYN, TRIM15, CABP4, PRB1, SPINK4, SIX6, SLC6A3, CCDC116, COX4I2, PI16, SLC6A18, CARD16, TM4SF1, HES4, SOX18, MROH2B, MAGED4, LONRF3, OR5V1, TAS2R10, PRDM12, CAPS, LGALS9, TMC3,
THSD1, C1orf141, RGL4, TRPV5, HORMAD1, UNC13C, AMTN, OR10A6, BIRC3, DSG3, MBD3L3, ANKRD34A, FAM221B, POSTN, LDHC, OR2A25, SPATA31G1, DEFB108B, TMOD1, ROPN1L, ST6GALNAC2, DUSP8, KRT86, PDC, CRTAM,
C1QTNF9B, TMPRSS7, MISP3, DERPC, CIROZ, ZC3H11C, PNMA6F, REELD1, STPG3, DIPK2B, RTL9, TBXT, CCN5, GMCL2, PROX2, IFIT1B, TRIM31, PRRT4, HSPB6, TMEM236, ULBP1, NR1I3, AMBP, REG4, MTNR1B,
CDX2, OR2A7, PRR18, TMEM119, WDR64, PIRT, MIOX, MYL10, OR52E5, ZNF705D, ABCA9, SLC22A8, TUBA4B, MOV10L1, PVRIG, PRR22, LRRIQ3, CYP26B1, SST, CHRNA6, SLC40A1, MOS, SLC17A8, ZMYND10, PDCD1LG2,
TRIM29, DBX2, SIGLEC16, GSTA2, C5AR1, ADGRF1, TMEM31, NANOGNB, SMIM22, SLC7A9, MKRN3, ACVR1, CTAGE9, GML, WFDC8, CLEC4G, KCNK7, LRRC46, TTC9B, VAX2, C2CD4B, COX7B2, HP, DHH, LST1,
INCA1, KIF19, NLRP7, LOXL4, CD33, ADCY4, EBI3, HRG, FARSB, STAP1, TRIML1, FAM9C, SLC36A2, GAD2, SLC22A7, UPK1B, ADCYAP1, GGN, GPR179, KCNA2, RTN4RL1, CYP2D6, TRIM7, ATP10B, ERVV-2,
ANKRD2, TMPRSS12, TMPRSS15, IGFL4, RHAG, OR1J1, CD84, NOX3, MMP19, ACKR4, MTHFR, GCNA, PCF11, PLCL1, HEPHL1, C17orf78, VSNL1, ZNF878, VWA5B1, HSPA13, CLPP, GTF2E1, TUBA1A, HES6, TFAP4,
NOB1, NACC2, CLK3, ATP10D, EXOSC4, CLNK, GABRR1, H2BC12, RASSF1, WFDC1, PRM1, DRD2, LRRC36, REEP5, SLCO4A1, KIAA1191, APOO, CYP51A1, CNOT8, KRT8, LRRC56, BPNT2, JOSD1, NEURL1B, TCAP,
LRP8, KNL1, ISG15, RPL18, PTGES3, FYTTD1, ANAPC5, RERG, CSRNP1, ORC2, P4HA3, FDXR, SYNJ2, MOSPD2, TENT4B, PDE9A, SUPT3H, FXR2, H2AC14, WDR70, POLE3, FKBP15, HDAC7, MTMR6, DTX4,
BMPER, FMNL3, ZNF664, CDK5RAP3, EPN1, PIP4P2

Decreased expression (121):
TRPC6, TMEM132D, SPON2, SNAP25, ACSM1, ATN1, PROB1, TMEM191C, CCDC13, PON1, EFCAB9, AQP3, TRIM74, TRPV4, KIAA1755, ACRBP, RNASEL, NUDT18, TMEM215, DPPA5, MAP7D2, TGM2, AGPAT5, RSPH3, RPS6KA5,
RSPH6A, SLC2A7, SPMIP10, UBE2QL1, MYH2, BHLHA15, C20orf203, PRH2, OTP, CD27, NDP, PCDH17, LAIR1, ZNF285, AGA-DT, ANKDD1B, BICD1, P2RX1, RUMY3, TEX29, SACM1L, SLC44A5, DPP4, TMED7, DSCAML1,
BCAN, MXRA5, NETO2, EBF4, MCU, SIRAL1, CXXC4, LOC728743, PLGRKT, EBF1, TSLIG3B, STARD5, ADAMTS7, GPR135, HINFP, CMIP, SMPD2, TNFAIP1, KDM1A, CFAP91, SNW1, CCSAP, MTCP1, GPR39, GABRP,
ERV3-1, TRPC3, C1orf74, FANCA, OPLAH, STAR, OSBPL9, SEC31A, ENAH, PCDH10, DUT, CDO1, BRAF, PGK1, PEX13, TRMT11, EIF2S3, SLC67A1, MAN2A1, NKAIN1, FASTK, SNRNP48, ATAD3C, CYP2U1, NPC1,
ARAP2, GPS1, ILKAP, CGNL1, H2AZ2, TMEM263, SLC5A6, NIN, RAD23A, CHRNE, PLCB2, SEMA4B, C1orf159, DHFR, EIF3A, RRS1, GPBP1, ATXN1L, ATG3, FASTKD1, ZNF780B
